# LJP007 HT29 24H-dasatinib-0.37

Organism: Homo sapiens
Source: Enrichr library LINCS L1000 Chem Pert
Set type: genes differentially expressed after treatment with a drug or compound
Resource: https://clue.io/

Up-regulated or higher (84):
A2M, ALDH2, AMIGO2, ARMCX1, ATP9A, BCL6, BEX1, BLNK, BPIFA1, BST2, BTG1, CACNA2D2, CCNG2, CD24, CD44, CDH3, CEACAM5, CEACAM6, CPM, CYP4B1, DARS1, DMD, ENAH, ERBB2, ERBB3,
FOXO4, GLRX, H1-0, HERC6, HMGB3, HSPA2, IDS, IFI27, IFI44L, IFI6, IFITM1, IMPA2, IRF9, ISG15, ITPR1, KCNN2, LEFTY1, LGMN, LGR5, MAN1C1, MAOA, MAOB, MFAP3L, MINDY1, MTSS1,
MX2, NAV2, NDRG2, NUPR1, OAS1, PBXIP1, PCP4, PHYH, PPP1R3C, PRUNE2, QPCT, QPRT, RETREG1, SESN1, SFTPB, SGK1, SH3BGRL, SLC24A3, SLC3A1, SOX4, SPOCK1, SQSTM1, SRC, ST3GAL6, STXBP1,
SYNE2, TCN1, TMEM255A, TNFSF10, TOX3, TRIM2, TUBA1A, VLDLR, YPEL5

Down-regulated or lower (53):
ADM, ALCAM, ANXA3, AREG, C6orf62, CA2, CDC42, CLIC5, COL1A1, COL5A2, CXCL8, CYTL1, DLC1, DUSP5, EZH2, F2RL1, FABP4, FABP5, FAM30A, FKBP11, FN1, FOSL1, GJA1, HBB, IFRD2,
KRT10, KRT17, LYPD1, MTERF3, MYRF, NELL2, NID2, NPM3, ODC1, PAICS, PDLIM1, PLAU, PLEC, PRKCH, RUNX3, SCML1, SEMA3A, SLC20A1, SMYD2, SRM, SRP72, STEAP1, STK17A, TFRC, TGFB1,
TM4SF1, TSPAN4, VARS1
